Gene set: BRD-K79090631_CGP-60474_BT20_3_h_1.11_um
Species: Homo sapiens
Database: Harmonizome dataset LINCS L1000 CMAP Signatures of Differentially Expressed Genes for Small Molecules
Set type: small molecule perturbation
Association: gene-small molecule associations by differential expression of gene following small molecule perturbation
Measurement: gene expression by L1000 assay

Increased expression (56):
- ADRB2 (adrenoceptor beta 2)
- ALDH2 (aldehyde dehydrogenase 2 family member)
- LPCAT1 (lysophosphatidylcholine acyltransferase 1)
- CDK2AP1 (cyclin dependent kinase 2 associated protein 1)
- GSN (gelsolin)
- GLUL (glutamate-ammonia ligase)
- LEF1 (lymphoid enhancer binding factor 1)
- STEAP1 (STEAP family member 1)
- CCL20 (C-C motif chemokine ligand 20)
- DLK1 (delta like non-canonical Notch ligand 1)
- PCOLCE2 (procollagen C-endopeptidase enhancer 2)
- C4BPA (complement component 4 binding protein alpha)
- CSTA (cystatin A)
- FOLR1 (folate receptor alpha)
- CYFIP2 (cytoplasmic FMR1 interacting protein 2)
- AKAP7 (A-kinase anchoring protein 7)
- ME1 (malic enzyme 1)
- SPINK1 (serine peptidase inhibitor Kazal type 1)
- P4HA2 (prolyl 4-hydroxylase subunit alpha 2)
- FHL1 (four and a half LIM domains 1)
- ELN (elastin)
- APOD (apolipoprotein D)
- DNAJC12 (DnaJ heat shock protein family (Hsp40) member C12)
- PLBD1 (phospholipase B domain containing 1)
- IGFBP2 (insulin like growth factor binding protein 2)
- PAM (peptidylglycine alpha-amidating monooxygenase)
- SH3YL1 (SH3 and SYLF domain containing 1)
- POSTN (periostin)
- PBLD (phenazine biosynthesis like protein domain containing)
- TSPAN13 (tetraspanin 13)
- FKBP1B (FKBP prolyl isomerase 1B)
- RUBCNL (rubicon like autophagy enhancer)
- NDRG2 (NDRG family member 2)
- SELENOP (selenoprotein P)
- IGL (immunoglobulin lambda locus)
- SERPINA3 (serpin family A member 3)
- MGP (matrix Gla protein)
- NEFL (neurofilament light chain)
- COL6A3 (collagen type VI alpha 3 chain)
- TGFBR2 (transforming growth factor beta receptor 2)
- COMP (cartilage oligomeric matrix protein)
- 1060P11.3
- PTGDS (prostaglandin D2 synthase)
- ANXA5 (annexin A5)
- APOB (apolipoprotein B)
- LIMA1 (LIM domain and actin binding 1)
- INPP5F (inositol polyphosphate-5-phosphatase F)
- TIMP3 (TIMP metallopeptidase inhibitor 3)
- CLU (clusterin)
- MAGED1 (MAGE family member D1)
- COL4A2 (collagen type IV alpha 2 chain)
- COL6A2 (collagen type VI alpha 2 chain)
- SERPINA1 (serpin family A member 1)
- CP (ceruloplasmin)
- SCD (stearoyl-CoA desaturase)
- BLNK (B cell linker)

Decreased expression (60):
ACP5, ADM, AQP3, ATF3, ATP1B1, BAMBI, BTG2, C1orf116, C1QB, CCNE2, CDKN1B, COL11A1, DDIT4, DNAJB1, DUSP4, EFNA1, EGFR, FOSL1, FOXO1, GADD45A, GATA3, GCLM, GREM1, HEXIM1, HEY1,
HMOX1, HSPA6, IER2, IER3, IER5, INHBB, JUNB, KLF5, KRT15, KRT17, KRT6A, KRT6B, KRT7, MAFF, MAP7, MCL1, MMP12, MYC, NFKBIA, RGS1, RND3, RPL37A, SATB2, SFN, SIK1,
SLC30A1, SLPI, SPEN, TACSTD2, TFAP2A, TIPARP, TM4SF1, UTP14A, WEE1, ZFP36
